Perturbed factor: Mkx (DataSet_11_083)
Species: Mus musculus
Database: KnockTF
Method: differential expression after knockdown or knockout of a transcription factor or cofactor; direction is not given

Most changed genes, in the source's order (500):
Usp9y, Wnt9b, Cxcl9, Ccdc70, Gpr150, Or7e170, Serpina3k, B430010I23Rik, Lipg, Ces4a, Bpifb6, LOC100043315, Bpifb3, Lcn8, Gpx6, Prl, Scgb1c1, E130310I04Rik, Hrh2, Bpifa2, Smco2, Vmo1, Pom121l12, Gzmk, Olfr900,
Vip, Spata16, Ccnb1ip1, Bpifb4, Scgb1b27, Tac4, Cxcl10, Srd5a2, Ces1a, Cst5, Arhgap19, Slc22a20, Tnfrsf8, Klk1b9, Gm1553, Cyp1a1, Acsm4, Gm10248, Scgb1b2, Scgb2b27, Tpsab1, Saa3, Or4b12, Klk1b16, Gm21276,
Ccnb3, Calr4, Rgr, Tas2r123, Aard, Ssxb2, Krt35, Or8c16, Vmn1r74, Krtap17-1, Scgb2b24, Gbp2, Or6c214, Ifit1, Ceacam15, Scgb1b24, Crh, Gm10421, Or52h7, Amelx, Neurod1, Or1e1, Cox6b2, Or4c3d, Moxd2,
Ifi44l, Pnpla3, Cyp2e1, Adam4, Tmem247, Sult1e1, Cyp26a1, Cyp1a2, Crygc, Krtap22-2, Gm5795, Cldn9, Scgb1b7, Gpr18, Fam163a, Cryba1, Or12j5, Or4a27, D730005E14Rik, Enam, Defa-ps1, Nova1, Mkx, Tmprss9, Cyp3a57,
Tas2r129, Nppc, Vmn2r56, Col26a1, Scgb1b3, Ccdc83, Or4k5, Gbp3, Lrtm2, Gh, Or5al6, Pcdhga12, Scgb2b7, Gbp6, Amigo3, Sstr1, Vmn2r121, Or8b1, Kera, Fbxo41, Myo7b, Fam186b, Olfr242, Cyp2c67, Slc17a7,
Cdhr1, Otoa, Azgp1, Or11g27, Grm1, Insm1, Trpv1, Pisd-ps3, Ces1d, Or13c7, Ubd, Cyp3a13, Kcnip2, Or1f12, Padi3, Or6d12, Gm4432, Krtap13-1, Spink6, Slamf1, Rimkla, Krtap2-20, Myh3, Gm11351, Slc22a2,
Or2ag15, Gcnt4, Syce1l, Cd70, Gng3, Slc36a3, Xkr7, Ly6f, Krtap9-3, Chgb, Serpinf2, Anks4b, Krtap3-1, Rab3b, Tdrd9, Cst11, Vmn1r181, Ifit3, Ca5a, Klk1b11, Or8g19, Or2t26, Gabra1, Or13a28, C6,
Il18r1, Ms4a1, Pdcd1, Or5p56, Sult6b1, Vmn2r123, Slc5a7, Dlk1, Cyp2d34, Tubb1, Wnt3, Tbr1, Slc51a, Tnfrsf13c, Iigp1, Bmpr1b, Apol9b, Disp2, Vwa7, Gm10487, Samt2, Or1e30, Gm9, Spink12, Myl10,
Kcna2, Ifng, Krt76, Resp18, Cxcr1, Nrsn1, Adcyap1, Scg2, Rprm, Tacr3, Adh1, Tmem190, Scgb2b20, Fam209, Foxn1, Tgtp2, Csn1s1, Ifi205, Or1e1f, Vmn1r37, Pon1, Zbp1, Or8g32, Fsd1, Scgb1b30,
Or6c3, Gpr143, Ostn, Icos, Cbln2, Vmn1r232, Stmn3, Vmn1r42, Grik3, Lhx2, Or4a67, Cyp2a22, Fam170b, Npy, Xcl1, Ifit2, Tox4, Rasgrf1, Gm7104, Btnl4, Iigp1c, Dpys, Htra3, Or5m5, Lsmem1,
Pcdh8, Isl2, Gbp11, Pfn3, Prss27, Ms4a15, Fasl, Gm829, Nkx3-1, Tchhl1, Or2t48, Tha1, Dcpp2, Pcdhb5, Svop, Ralyl, Cyp2a12, Etv2, Vmn1r67, Dbx1, Sgk2, Cyp4a12b, Gm14496, Prss41, Sncb,
Fmo6, Itih3, Gm6213, Gm3893, Gzme, Cplx1, Gm2011, Ap3b2, Dcdc2a, Il17a, Or5ap2, Dmrta1, Gm8221, Sprr2e, Or4f57, Atp1a4, Ifna13, Hoxb6, Gcnt3, Slc22a12, Or4c3, Csf3, Mcpt2, Adrb3, Hba-x,
Krt33a, Trim50, Klk1b22, Ntsr2, Klk1b1, Fgf20, Cd19, Cldn24, Nlrp6, Tmem179, Serpinb7, Gm10532, Or7g35, Adamts4, Pcdhb4, Rtn1, Atoh1, Olig1, C430002N11Rik, Foxp3, Pklr, Sstr3, Dydc1, Hamp2, Erdr1x,
Spib, Taar7d, Nr2e1, Syngr3, Fcrl1, Or2y1c, Lrrtm3, Fam110c, AU018091, Itgad, Adam25, Plekhg4, Gm17830, Or5aq6, Vmn1r234, Bex2, Or51ab3, Shh, Dcpp3, Klrg1, Khdc1c, Bsx, Gsx1, Tmem255a, Apol9a,
Ccl1, Has3, Trh, Sv2a, Fcrla, Alox15, Rd3, Elavl2, Ces1f, Dpysl5, D930007P13Rik, Chga, Gnat1, Gm6878, Prrt3, Spon2, Cd79b, Lcn11, Or2v2, Ddx60, Stoml3, Gm20556, Glrp1, Or6f2, Otx2,
Rab3c, Or10p1, Cdh20, Hook1, Nkx2-4, Defb2, Hrg, Aqp8, Prss33, Ifnb1, Rtp1, Pdc, Prl2a1, Chrnb2, Or6ae1, Kcne5, Or10c1, Gpr63, Rln1, Nrn1l, Aoah, Gm11548, Rpusd2, Tm4sf20, Vmn1r187,
Ifi44, Or5aq1, Drd3, Fam228a, Alyreffm9, Bpifa3, Fam221b, Or5m10, Mast1, Vmn1r-ps79, H2-Q5, Fcrlb, Or4d6, Scg5, Slc25a18, Nppa, Mogat1, Slitrk2, Khdc1b, Or6c1b, Gm7244, Or4a69, Sult1c1, Omp, Or4b1b,
Or5c1, Nefl, Gm16548, Acsm3, Gabrb1, Idi2, Ripk2, Defb3, Or1j1, Abca4, Olig2, Vgf, Or8h9, Themis3, Aadac, Fbn2, Nsg2, Ivl, Map3k19, Kcnc4, Krtap3-2, Gm10440, Gng13, Fut2, Vmn1r201,
Emx2, Or1e36-ps1, D330050G23Rik, Myh15, Cyp2a4, Kcnmb3, Cd274, Trpv6, Hpx, Defb6, Rpp25, Crygb, Klhl32, Nlrc5, Ect2l, Oprk1, Ins1, Rit2, Usp17le, Unc5c, Asmt, Mug7-ps, Npas2, Bpifa6, Cd79a,
Cacnb1, Gm10408, Ptgds, Zfp941, Gm2837, Or8k53, Dmrtc1a, Adam26a, Irf7, Gm14015, Cyp2c55, Aox4, Nxph1, Foxl1, Edn2, Or4c117, Kiss1, Tmem200a, Rspo3, Tbpl2, Scgb2b2, Cbln1, AI847159, Fpr-rs6, Or8b12i
